# BRD-K42191735_buparlisib_MCF10A_3_h_1.11_um

Organism: Homo sapiens
Source: Harmonizome dataset LINCS L1000 CMAP Signatures of Differentially Expressed Genes for Small Molecules
Set type: small molecule perturbation
Association: gene-small molecule associations by differential expression of gene following small molecule perturbation
Measurement: gene expression by L1000 assay

Increased expression (37):
RPS4Y1, LYZ, DLK1, ARID4B, EPS8, SPARC, FAM13A, TBXA2R, ABCC5, TFF3, GPX3, ID2, TFPI, GATA3, HPGD, TXNIP, SOX4, CBLB, CSGALNACT1, EMP2, TNFSF10, TMT1A, LPAR6, CDKN1B, TIMP3,
PLPP3, FAXDC2, FZD7, SYNE2, CCL2, TSC22D3, FBP1, 1060P11.3, SLC38A2, PLEKHA5, PLCB1, BCL6

Decreased expression (40):
- TXNL4B (thioredoxin like 4B)
- NGRN (neugrin, neurite outgrowth associated)
- ODC1 (ornithine decarboxylase 1)
- MSMO1 (methylsterol monooxygenase 1)
- CCND1 (cyclin D1)
- ZDHHC6 (zDHHC palmitoyltransferase 6)
- ASNS (asparagine synthetase (glutamine-hydrolyzing))
- EREG (epiregulin)
- HMGCS1 (3-hydroxy-3-methylglutaryl-CoA synthase 1)
- ALDH1A3 (aldehyde dehydrogenase 1 family member A3)
- KRT6A (keratin 6A)
- CXCL8 (C-X-C motif chemokine ligand 8)
- G0S2 (G0/G1 switch 2)
- SERPINB2 (serpin family B member 2)
- KLK10 (kallikrein related peptidase 10)
- SFRP4 (secreted frizzled related protein 4)
- SCGB2A1 (secretoglobin family 2A member 1)
- CCND2 (cyclin D2)
- TFRC (transferrin receptor)
- SEL1L3 (SEL1L family member 3)
- MAP7 (microtubule associated protein 7)
- CLC (Charcot-Leyden crystal galectin)
- S100A2 (S100 calcium binding protein A2)
- LCN2 (lipocalin 2)
- ZBED2 (zinc finger BED-type containing 2)
- PHLDA2 (pleckstrin homology like domain family A member 2)
- NAV3 (neuron navigator 3)
- SPRR3 (small proline rich protein 3)
- TRIB3 (tribbles pseudokinase 3)
- WSB2 (WD repeat and SOCS box containing 2)
- EPHA3 (EPH receptor A3)
- S100A7 (S100 calcium binding protein A7)
- BHLHE40 (basic helix-loop-helix family member e40)
- F3 (coagulation factor III, tissue factor)
- SCGB1D2 (secretoglobin family 1D member 2)
- SCG5 (secretogranin V)
- MEIS1 (Meis homeobox 1)
- ELANE (elastase, neutrophil expressed)
- MID1IP1 (MID1 interacting protein 1)
- FLRT2 (fibronectin leucine rich transmembrane protein 2)
